# Cnfy Toxin-Induced Yersinia Pseudotuberculosis GSE98802 1

Organism: Mus musculus
Source: Enrichr library RNAseq Automatic GEO Signatures Mouse
Set type: genes differentially expressed between conditions of a GEO RNA-seq study

Up-regulated or higher (250):
Abca13, Abcg3, Adam8, Adamts12, Adm, Aif1, Akap13, Aldh1l1, Aldh1l2, Alox15, Alox5ap, Ankrd33b, Arg1, Arhgap30, Arid3a, Arrb2, Asf1b, Atp10b, Atp8b4, B3galt5, Bin2, C1qb, C1ra, C1s1, C3,
C4b, C6, Calr, Card14, Ccdc88b, Ccl2, Ccl8, Ccr1, Ccr2, Ccr5, Cd177, Cd38, Cd74, Ceacam20, Celsr1, Cemip2, Ciita, Clec10a, Clec4n, Clec7a, Col18a1, Cp, Cpne2, Cpxm1, Creld2,
Crispld2, Csf2rb, Csf2rb2, Csf3r, Cxcr2, Cybb, Cyp1b1, Cyp2d34, Cyth4, Dhx58, Dmbt1, Dpep2, Dpy19l1, Dtx3l, Duox2, Duoxa1, Duoxa2, Edem1, Elf3, Emb, Emilin2, Entpd1, Erich3, Fads1, Fads2,
Fcgr2b, Fmnl1, Fndc3b, Fut2, Fxyd5, Fyb1, Gbp7, Gbp9, Ggt5, Gm17205, Gm5431, Gpr171, Gpr65, Gsap, Gvin2, Gvin4, H13, H2-Ab1, H2-D1, H2-DMa, H2-DMb1, H2-Ea, H2-Eb1, H2-K1, H2-Q10,
H2-Q6, H2-T7, H3c15, Hk2, Hk3, Icam1, Ifi203, Ifi205, Ifi44l, Ifit1bl1, Igfbp4, Igfbp5, Ighg2c, Igkv12-89, Igkv17-127, Igkv3-7, Igkv6-17, Igsf6, Iigp1, Il10ra, Il1b, Il2ra, Il2rb, Il4ra, Il6ra,
Irf1, Irf8, Irgm2, Itgam, Itgax, Itgb2, Jak3, Jaml, Lair1, Lama1, Lcp2, Lgmn, Lilra6, Lilrb4b, Ltbp2, Ly6c1, Ly6c2, Ly6e, Lyn, Lyst, Lyz2, Lzts1, Mafb, Manf, Map3k8,
Marchf1, Hgf, Mmp12, Mmp14, Mmp3, Mndal, Mpeg1, Ms4a6c, Msr1, Muc13, Mx1, Myo1f, N4bp1, Naaa, Ncf4, Nfil3, Nfkbie, Nfkbiz, Nlrc5, Nlrp1b, Nlrp3, Noxa1, Nrros, P4ha1, Parp12,
Pde4b, Pi15, Pik3cg, Pik3r5, Pilra, Pim1, Pira1, Pkib, Pld4, Plet1, Psmb8, Psmb9, Ptafr, Ptprc, Rasgrp4, Rbp1, Retnlb, Rhbdf2, Rilpl2, Rnf213, Runx1, Runx3, Samhd1, Scube1, Sec61a1,
Sel1l, Sell, Selplg, Sla, Serpinb9, Sfrp1, Sgpp2, Siglec1, Sirpa, Slc15a3, Slc25a30, Slc5a9, Slc7a11, Slc7a2, Slfn4, Slpi, Smap2, Snd1, Sp110, Sp140l2, Spon1, Ssh2, Stat1, Stat3, Steap4,
Sting1, Stip1, Tcirg1, Tgm1, Tgm2, Tgtp2, Thbs4, Tifab, Timp1, Tlr2, Tm6sf1, Tmcc3, Tmem176a, Tnfrsf1b, Lcp1, Trafd1, Trim12a, Trim65, Trmt2a, Trp53i11, Trpm2, Ubd, Vcam1, Vsir, Xbp1

Down-regulated or lower (250):
1700010I14Rik, Aatk, Abat, Abcd3, Abcg5, Acaa2, Acadm, Acat1, Acsl3, Acsm3, Adamts8, Add3, Adk, Akr1c13, Akr1c19, Ank, Ank3, Ano8, Appl2, Aqp1, Aqp11, Arhgef9, Arl4a, Atp2b1, Bche,
Bend5, Bkgd, Bloc1s5, Bmp2, Ca1, Ca8, Cab39l, Cap2, Ccdc166, Ccdc66, Ccl25, Cecr2, Cfap68, Cgrrf1, Chdh, Chgb, Chp2, Cipc, Clybl, Cmtm8, Cnksr3, Cnn1, Cntrob, Cobl, Cpe,
Cps1, Cracr2a, Crispld1, Cth, Cuedc1, Cyp3a25, Cyp4f14, Dab1, Dpt, Dpyd, Dync2i1, Ech1, Echdc3, Ecm2, Ell3, Entrep1, Ephx2, Epop, Eps8l2, Fabp2, Fabp6, Fam149b, Fam161a, Fam177a2, Fech,
Fgf1, Fhl1, Fibin, Fkbpl, Fzd5, Gabarapl1, Galc, Gcnt3, Rgs16, Ghitm, Ghr, Gli3, Glud1, Gm1123, Gm13340, GM28048, Gm7993, Gnai1, Gnpda2, Golim4, Gorasp1, Gpam, Gpc3, Gstk1, Guca2a,
Hadh, Hkdc1, Hmgcl, Hpgd, Hsd17b13, Hykk, Iftap, Igfbp2, Il22ra2, Irf6, Itgb3bp, Kbtbd11, Mpp1, Kif5a, Klf9, Klk1, Lratd1, Lrrc8e, Lrrtm1, Macrod1, Malrd1, Maoa, Mfap3l, Mmp16, Mpp2,
Mptx2, Mrgprf, Msln, Msrb2, Msrb3, Mtch2, Mtss2, Myo3a, Nacad, Ndufaf1, Ndufb11, Neu1, Neurl1a, Nfe2l2, Nkd2, Nmnat2, Nnt, Nts, Oma1, Optc, Otc, P2ry1, Pbx2, Pcca, Pcdh17,
Pck1, Pcp4, Pcp4l1, Pcsk1, Pde5a, Pdlim3, Pgbd5, Phyh, Piezo2, Pitpnm3, Pkia, Plgrkt, Pln, Pls3, Pnma8b, Rbp4, Pparg, Ppargc1a, Prdx3, Prkcz, Psd, Ptpn3, Ptprz1, Pmp22, R3hdm1,
Rab11fip2, Rab4a, Rapgefl1, Rbak, Rerg, Retreg1, Retsat, Rgcc, Rgs17, Rgs5, Rgs7bp, Rhbdd1, Rnf43, Rnft1, Rsph3a, Sar1b, Scin, Sdc2, Sema4g, Sepsecs, Serf1, Sh3bgr, Sike1, Slc16a9, Slc22a4,
Slc24a3, Slc25a24, Slc51a, Slc5a6, Spryd7, Stam2, Stk17b, Sult1c2, Sult1d1, Suox, Sytl1, Tacr2, Tbc1d24, Tceal1, Tcf23, Tet1, Tex9, Thbs3, Tinag, Tm6sf2, Tmem117, Tmem139, Tmem59, Tnfrsf19, Tom1l1,
Trdmt1, Tsku, Ttc38, Ttll7, Ube2r2, Ugdh, Ugp2, Ugt2b34, Ugt2b35, Ugt2b36, Ugt8a, Urod, Vdac3, Vldlr, Vstm5, Wdfy1, Wdr35, Wnk4, Wwp1, Xpa, Ywhaq, Zfp13, Zfp467, Zfp661, Zfp821

Study: GSE98802
